# CASP8AP2 (DataSet_03_031)

Organism: Homo sapiens
Source: KnockTF
Method: differential expression after knockdown or knockout of a transcription factor or cofactor; direction is not given

Most changed genes, in the source's order (500):
LPAR6, CCR4, TCN2, MYCT1, SERPINB2, MC5R, ZNF268, H2AC15, SNORD114-26, H1-1, H2BC21, H4C1, GDF15, H2BC13, TMEM156, DKK1, C1S, CDO1, H3C10, CRISPLD2, WNT9A, EPHA4, H3C1, H2AC11, CCNA1,
DNAJC12, IL11, KRT75, GCNA, ACSL5, HEPHL1, CASP8AP2, IL13RA2, ZNF37A, C1orf116, STC1, GBP2, EREG, H4C8, SEMA6A, FBXO32, H3C4, FBP2, KIAA0040, PPIP5K2, RPL3L, PRB1, OR2J3, CCL20, ANGPT2,
CDCP1, PCDHB8, STC2, DDIT4, G0S2, PCDHB5, H2BC14, FGF5, ASB5, DENND3, HEMK2, H2AC4, HCG27, H2AC8, H2BC15, NFATC2, VASN, CES1, DUT, B4GALT6, CARNMT1, H2AC12, CYP4F2, CCRL2, CALD1,
ZNF25, ARC, PARD6B, SEMA3E, CSF2, ARG2, NAP1L3, ZNF280A, PGF, HRG, KRTAP19-5, DPY19L2P2, H19, PRDM1, PDK4, H4C3, ZNF260, SNAI1, HCN1, ZNF367, MAGEA3, TGFA, GOLM2, CHAC1, TXNIP,
H4C2, RTL1, CTBP1, DLL4, RHOB, CRABP2, SLC12A8, DPP4, H2BC7, SSX1, ENAM, UCA1, TINAGL1, EIF1AX, TOMM22, IL1A, CLDN4, GFPT2, UCN2, DMBT1, TCN1, ADM, CHRNA9, NRG3, SYNE1,
C3AR1, ARL14, IGF2BP3, RND1, TPBG, EPCAM, POTEKP, TMEM40, ZNF510, CEACAM20, OSGEPL1, LIPH, DNAI1, MRPS28, PRTG, ITGB8, DLL1, KCNJ15, FOSB, H2BC11, LAMA5, NR4A1, DEPDC1, RRAD, NIPAL4,
SMOC1, PELI1, INHBE, ZNF674, PALS1, HMMR, PAK1IP1, SEMA7A, RGS4, DET1, SCIN, MXD1, RNASE7, PAPPA2, CISD1, MYPN, PRSS8, SACK1B, HES7, H2AC21, SH2D2A, PTENP1, RHEBL1, CYTH4, CCN3,
ATP8A2, MMP10, FAM180A, B3GNT3, NGFR, THNSL1, BMP6, HEY1, SLC4A4, ADAMTS9, GPR50, LGALS14, UBE2J1, RPL23AP7, TRIML2, ATG12, MARCO, H2BC9, CPA2, JUNB, MTDH, LRRC40, THSD1, ACSBG1, OCLN,
PTPRH, COL17A1, ATF3, GNA15, TMEM229B, MANEA, CHRM4, CORO1A, SLFN5, PROKR2, SHC4, H4C4, OLAH, ZNF165, LUM, RGS2, LAPTM5, H2BP1, OPN3, ZNF484, PARP16, MLC1, FAABTP, TNNT2, H3C2,
ACADSB, JUP, ELAC2, ZNF22, HSPA13, FASTKD1, SEMA3A, GAST, ZNF41, RSRC1, CYP4F11, ZMYM1, LCK, SNX24, SLC1A4, MDGA1, DUSP2, SLPI, B3GALT1, FZD5, MTHFD1, E2F5, RUNX3, NID1, ASAP2,
RBM24, MOCS2, KLK6, ZFP1, ZNF84, TRIB2, SLC6A9, SIKE1, CSF1, GRAMD1B, SHISA3, PTGS2, IRAK1, HAPLN1, JAG1, ATP1B2, CHST1, ALOXE3, TNFSF9, TES, ASNS, TMC5, C7orf57, PHLDA2, KDM6B,
GMFG, TMEM63C, CD274, TMCC3, SVBP, KIF20A, INPP5D, HCG4, MAL2, ASS1, ZSWIM3, GADD45B, SERINC2, SCCPDH, NPC1, MEX3B, H2BC4, MAIP1, TNNI3, PLTP, ZHX2, TMEM117, RNF39, IGFN1, LTBP3,
NKD1, SULT1B1, PPP1R3C, CDCA7, ACTBL2, CD22, APOO, ATP1A3, INSC, PRKCD, SH2D1B, SERPINB5, IDH1, PKN2, CDC42BPG, GSTA4, KCNIP1, ZFP90, SACK1H, RASGRP1, CD180, PDRG1, NDRG3, CHRDL1, PRKD3,
PER2, PLEKHH2, DENND2C, PDCD4, HMOX1, TECPR2, CGREF1, PLXNA3, NEDD1, KPRP, PCDH18, SLCO2A1, FGF21, DARS2, PITPNM1, MAGEA11, SERTAD4, EEIG2, SLC30A3, GABRB3, PARD6G, RUNDC3A, SYTL4, CMTM3, IER3,
NCEH1, GPX8, LAMC2, BMP2, MRGPRX4, SORCS3, TGFBI, FUCA1, BCL2A1, RAET1E, C18orf54, G2E3, TRIB1, ETFDH, TMEM144, MAPK13, FUT1, SLC16A6, CDH12, PSG9, USP28, KLHL11, CILK1, TESK2, SPA17,
CCL3, SRGN, LY86-AS1, CHORDC1, SEMA4D, PSMD12, RNF43, MPRIP, SKA2, PCK2, TBC1D8, MTMR6, BAMBI, BROX, ZNF567, PNPLA2, SPANXD, PLEKHA6, MAP7, FAR2, OTOP2, CDC26, SLC20A2, SOCS1, TMEM192,
RASSF2, TBX3, NANP, RAP1GDS1, MAP3K9, TPO, WNT7A, AADAC, PECR, PTPN7, ITPR3, ANO2, HCN4, FZD8, TUBA4A, PEX2, DHODH, ATG5, DBF4, PI3, DHRS3, ARHGAP11A, NPR2, IGF1R, KCTD20,
H2BC5, CHSY3, OVOL2, FOS, ENPP5, HSPE1, CPOX, TMEM158, DLD, EVI2A, NOC2L, EVI2B, LMNB1, TEK, BBS4, CRCT1, NEIL3, TMEM14A, SGO2, TMEM88, MPZL3, BHLHA15, GPR137B, ERO1B, TPRKB,
ZFAND1, NUBPL, HECW2, GPT2, GRPR, NTSR1, RAB11FIP1, KBTBD8, PLEK2, CCDC3, GTF3C6, CSGALNACT2, TRIM62, ZNF33A, HBS1L, PSG5, DEPDC1B, EFNB1, H2AC20, INPP5A, ANTXR2, TSPAN13, ARHGAP26, PLAG1, LSR,
QTMAN, UBE2V2, DNA2, THSD4, ARID2, RBM27, IKZF4, AMMECR1, TSC22D3, KLF10, PER1, ENPP2, ATF5, CHD5, IL6, RHOF, RORA, SEMA4B, ABLIM3, JAKMIP2, SLC25A43, EPHB6, MTHFS, KLF2, PCMTD1
